CPC001 VCAP 6H-mibefradil dihydrochloride-10.0
Homo sapiens, Enrichr library LINCS L1000 Chem Pert

Set type: genes differentially expressed after treatment with a drug or compound
Resource: https://clue.io/

Up-regulated or higher (20):
- ABL1 (ABL proto-oncogene 1, non-receptor tyrosine kinase)
- ADH5 (alcohol dehydrogenase 5 (class III), chi polypeptide)
- AKR1C1 (aldo-keto reductase family 1 member C1)
- ARHGAP28 (Rho GTPase activating protein 28)
- ATN1 (atrophin 1)
- BATF (basic leucine zipper ATF-like transcription factor)
- CA12 (carbonic anhydrase 12)
- CACYBP (calcyclin binding protein)
- CBFA2T2 (CBFA2/RUNX1 partner transcriptional co-repressor 2)
- CDK2 (cyclin dependent kinase 2)
- CFAP45 (cilia and flagella associated protein 45)
- CHRDL1 (chordin like 1)
- CLPX (caseinolytic mitochondrial matrix peptidase chaperone subunit X)
- DSG2 (desmoglein 2)
- EP400 (E1A binding protein p400)
- GNB5 (G protein subunit beta 5)
- IFNA2 (interferon alpha 2)
- MSH6 (mutS homolog 6)
- NAXD (NAD(P)HX dehydratase)
- NOTCH1 (notch receptor 1)

Down-regulated or lower (2):
NPY WASHC3
